# FH-535

Organism: Homo sapiens
Source: Enrichr library LINCS L1000 Chem Pert Consensus Sigs
Set type: genes differentially expressed after treatment with a drug or compound
Resource: https://maayanlab.cloud/sigcom-lincs/#/Download

Up-regulated or higher (241):
CKB, PRR4, ZNF652, EML1, FOXJ2, PVALB, MFSD12, UBE2E3, RET, CDC37, SMC1A, AKR1C2, SPINK1, TCN1, CYP4B1, CYTL1, ANPEP, PAN2, BIRC3, CD1A, LYZ, S100P, RRS1, NCOA1, CREB3L1,
LGALS2, ZNF211, SLC6A15, ADGRE5, PLVAP, ITM2A, IL2RG, NPIPA1, FOXN3, CES3, SLC5A6, JAG1, ASNS, CTSA, NR2F2, ZNF529, APOLD1, L1TD1, R3HDM1, NPIPB3, AKR1C1, TFPI2, PCOLCE2, RRAGD, SETBP1,
SDF4, CD1E, CD1C, SGK1, PODXL, NID2, ZNF512B, AKAP7, SNX7, ARL6IP1, ATXN7, TBX2, STUB1, DEFB1, STAT1, GOLGA8A, ABHD17A, MFAP4, FGF13, SFXN3, NPTX1, MAFB, COL6A2, ENPP1, ANKMY2,
NRN1, CADM1, CPVL, RELN, FRY, GDF15, ATRX, NOTCH3, IL6ST, PLPP1, KRT2, ATP6V1A, SNAI2, TPSB2, FLNA, NPY1R, CD93, FXYD2, NRP1, TSPAN13, CHST2, SVIL, TENT5A, SOBP, MYCL,
SLIT3, PFN2, ADRA2A, RNF144A, CD3D, OGT, FABP4, PTPN13, TATDN2, SPARC, THBS4, CD1B, PLIN1, ATG3, FGFR1, MED13L, RNASET2, SMYD2, NOTCH2NLA, FMR1, OS9, ARHGEF40, ZNF160, CHRDL1, SERPINA1,
NEMP1, TSPAN7, ADH1B, TGFBI, P2RY14, ADA2, MYH11, CD36, BTBD3, ATP6AP2, GNAS, OLFM1, FGFR3, UBE2G2, PDLIM2, EPS8, SLC27A3, SV2B, SEMA3C, NPEPL1, ITPRID2, BPIFA1, ATP8B1, TBC1D9B, CS,
GOLT1B, CD200, SCAF4, DDX3X, TNS3, SNX1, ACTB, PRNP, TSC22D1, KAT6B, GNA11, GPC3, NELL2, KCNJ16, RASA4, HOOK2, ASAP1, CCNL2, TYRP1, SCML1, REPIN1, COL15A1, DLC1, CA4, IGFBP5,
CCL19, CHN2, GANAB, ZBTB18, ROBO1, AP1S2, MYCN, SLC1A4, PSAT1, FRZB, SFRP1, ZNF586, OSBPL8, TPSAB1, ELOVL4, ZNF587, HMG20B, ANK2, MX2, CLEC7A, CLINT1, TGFBR3, OGDH, EIF3G, TBC1D8,
FAM13A, COQ8A, LPL, KLHDC2, CXCL14, CHGB, TOX3, MEX3C, ALOX5, SYNJ1, FABP5, G0S2, ELOVL2, ADIPOQ, U2AF1, SERPINF1, NREP, QPCT, COL4A2, MAF, NFATC3, SCAND1, STC1, CCL21, INA,
SLC25A46, ABHD2, NQO2, FNBP1, CST3, AOC3, ZBTB20, NUSAP1, MKNK2, BCAS3, ZNF264, ACKR1, LAMB1, PROM1, ADCY1, FHL1

Down-regulated or lower (248):
NME1, FHL2, CCL4, CHI3L1, KCNN4, MAPK1IP1L, AICDA, CEACAM1, CPQ, BUB1B, BBOX1, RGS2, APOC2, CSGALNACT1, MFNG, HAMP, SELENBP1, FBXL2, PRDX1, BMX, INHBA, HSPA6, FEZ1, KCNJ2, CLNS1A,
ANG, MED28, PIK3CD, KIAA0040, NPRL2, TMEM14A, DYNLT1, KRT15, MS4A1, APOC1, PON3, ADAMDEC1, PLA2G7, BPGM, ALOX5AP, SAT1, EIF1AY, S100A8, BLNK, AZGP1, S100A9, LTA4H, FIS1, VNN1, KDM5D,
ENPP4, TNFSF4, ADORA3, RBP1, PCNA, CSRP1, SERPINB2, SORL1, NBL1, IFITM2, ARHGDIB, EXOSC4, TPD52L1, AKR7A2, AGT, TRIM22, CFI, DERL2, BMP2, PTHLH, HSPA4L, C3AR1, MRGBP, GPR88, SLC2A5,
SRPX2, NSG1, PMVK, AKR1B10, MSH6, LAPTM5, PAWR, LEPR, IL7, HSPA2, MFAP2, S100A14, TM4SF1, HSD17B6, ALDH1A3, FXYD5, KLK5, DNAJB1, EZR, PUF60, POLR2H, MINK1, ACOX2, KCTD14, MSN,
SERPINE2, MTA1, HSPE1, TUBB6, MCUB, GRIA2, NAA15, BLVRB, FGD6, LIMK2, SEMA4D, MDK, CTSZ, KRT7, PTRH2, C1QB, TYMS, LGALS4, CHL1, WWTR1, GBP1, PCLAF, GGT1, PLEKHB1, MTMR11,
LAT2, TNFAIP8, TSPO, PXDC1, HP, PMM2, PENK, LAPTM4B, VAMP8, SLC67A1, BASP1, C1QA, EPHX2, SYNM, YME1L1, CD38, BAG2, FOXO1, TDO2, TCFL5, FTL, ALOX15B, ZNF165, EFNA1, CD19,
KCNN3, TNIK, CLEC2D, TUBA4A, PTGIS, DDX3Y, IL17RB, CREM, GC, TCEAL9, CD40, HNMT, EDEM1, FKBP11, ALDH1A1, LTBP2, EFEMP1, GSDME, SLC12A8, MICAL3, RALGDS, GALNT10, SOX9, SLC16A4, ANXA1,
PIR, PROCR, UFC1, TNFRSF1A, MCTP1, DHRS3, DNALI1, HPSE, RIT1, CCT3, EREG, ABCG2, ZNF22, GAB2, JMJD6, ECHDC3, NAT1, PHLDA2, SFRP4, ALDH3A2, NXN, SLC26A3, RAB13, SLC1A1, WEE1,
SMCO4, CD81, IPO13, MYO6, DIRAS3, SAMSN1, COMT, GLIPR1, PLAC8, PAK1, RNASE1, TMEM176B, DRAM1, FUCA1, PAX5, WLS, HSPH1, DNAJA1, ZDHHC13, CLDN4, SEL1L3, CLIC4, SULF1, HTATIP2, CYTIP,
SERPINB5, SLC1A3, F12, CD22, GFAP, GSAP, TLR4, CTNND1, SRGN, FXR1, RAB29, FTH1, IFITM1, COG2, IFITM3, MLF1, TRIM5, IFIH1, STK26, PCK1, TNFSF10, ISG20, EBI3
